Set: Transgenerational Thyroid Hypothalamus F2 GSE116568 2
Species: Mus musculus
Database: Enrichr library RNAseq Automatic GEO Signatures Mouse
Study: GSE116568
Set type: genes differentially expressed between conditions of a GEO RNA-seq study

Up-regulated or higher (250):
Nsmf, Kcnj9, Zdhhc22, Eml1, Cdkl5, Ociad2, Rasl11a, Dagla, Cpne4, Mcf2, Fndc4, Klk1, Dgat2, Epha4, Srxn1, Rgs4, Tnni1, Patj, Galnt6, Ddx41, Sprn, Ypel2, Osbpl3, Ppp4r4, Camkk2,
Iyd, Hint2, Fam163a, Tmem191, Gpc1, Irag1, Nrip3, Hrh3, Cenpb, Gabrd, Tlnrd1, Rnf112, Chn1, Ift57, Mctp2, Krt12, Zbtb7b, Cplx1, Stxbp6, Pvalb, Wdr90, Them6, Rcc2, Synj2, Mro,
Enpp2, Col24a1, Gpr12, Adcy1, Atxn7l3, Cmtm7, Tjap1, Snx32, Zfp692, Lrrtm1, Adra1b, Sec14l4, Hlf, Kcnj12, Stum, Cacng7, Kcna1, Cdk16, Rassf3, Raver2, Nkx3-1, Tafa4, Nkain1, Mef2c, Bok,
Capn1, Kifc2, Ppp1r9b, Socs2, Prox1, Prkcd, Spint1, Fhdc1, Paqr4, Atpaf1, Mgst3, Mlip, Vopp1, Xylt2, Adra2b, Rps6kb2, Samd11, Capn3, Avpi1, Prmt8, Zbtb4, Rgl2, Esrra, Ado, Frem3,
Ndrg4, Klhl3, Dgkz, Plch2, Prkcg, Ppp1r3a, Mthfsd, Wnt9b, Kitl, Cyria, Cpne9, Ptpn4, Ctxn3, Cops7a, Sel1l3, Marchf2, Rora, Rgs11, AI593442, Sla, Cttnbp2, Gabra4, Actr1b, Frzb, Nsdhl,
Clec2l, Kcnj11, Akap19, Adora1, Sgpp2, Nexn, Rsrc1, Cox7c, Syt7, Mpc1, Ramp3, Map6d1, Ttc19, Col9a3, Ccdc136, H2-Ab1, Sh2d5, Lmo7, Mims2, Ddn, Lef1, Pcp4l1, Trpc3, Kcnc2, Slc17a7,
Dusp15, Fbxo40, Elmo1, Hsd17b7, Ggt7, Rgs7bp, Ogfrl1, Gdf11, Ngf, Kcnab1, Lzts1, Sppl2b, Gdpd5, Mef2a, Galnt14, Gm12669, Tyro3, Epn3, Tmem25, Septin4, Dcaf6, Necab3, Ptk2b, Rab33a, Cds1,
Shank3, Cyp46a1, Sh3glb2, Rgs3, Gss, Kctd17, Foxp2, Rasgrp1, Scn1b, Pam16l, Ca11, Gbe1, Tiam1, Zmat4, Acot13, Grb14, Rap1gds1, Fahd2a, Cacna2d4, Shox2, Wnt3, Tcea2, Nefh, Vash2, Rasd1,
Anks1b, Trnp1, Pcyt2, Ankrd45, Vav3, Atp2a1, Rab37, Dusp5, Klhl14, Sh3d19, Pcp4, Sema3e, Ttll7, Gckr, Gcm2, Cap2, Plekhd1, Npas2, Ccsap, Atrnl1, Adarb1, Nrbp2, Lynx1, Ankrd34c, C130074G19Rik,
Rpl17, Cnih3, Ripk4, Reps2, Pgbd5, Sh3bgrl2, Trpm6, Pdp1, Synpo2, Fads6, Osbpl1a, Coch, Cck, Ift20, Grin2c, Lztr1, Dlgap3, Nherf1, Cpne7, Gp2, Atp2b1, Ptpn3, Slc24a2, Tmem41a, Arhgap44

Down-regulated or lower (250):
Dab2, Ghr, Rps6ka6, Loxl1, Cavin1, Nnat, Zdbf2, Col1a2, Ankfn1, Hic1, Ago2, Plxnb2, Rlim, Piezo1, Scml4, Unc5d, Cul7, Tnfrsf8, Frmpd3, Trpm3, Olfml2a, Pde3a, Serpina1c, Ranbp3l, Usp29,
Irs4, Zfp275, Trpc5, Dner, Clstn2, Gpr101, Ddr2, Adamts12, Peg3, Aldh4a1, Ace, Svep1, Trp53bp1, Gpr179, Slc9a6, Zim1, Antxr1, Asb4, Gm21769, Bfsp2, Cdh1, Cpne1, Npr3, Lamb2, Celf6,
Gfap, Crkl, Lhx1, Nr4a2, Rcn3, Scn9a, Fat4, Ubxn7, Rrad, Rab9b, Lpp, Cdh5, Sox14, Ehd2, Slit1, Nfia, Hmcn1, Dpyd, Cxxc4, AC087559.1, Gm45194, Samd4, Lama1, 2310022B05Rik, Susd2,
Slitrk4, Ptpro, Rsf1, AF529169, Prlr, Col5a1, Man2b2, Fgfr1, Thbd, Pik3ip1, Pcdh17, Col3a1, Cngb1, Clcn5, Sim1, Mrc2, Steap3, Bgn, Bcl2, Esr1, Prdm6, Notch2, Islr, Ccdc8, Gabrq,
Igip, Shisa3, Crabp2, Map3k2, Adamtsl3, Foxd2, Slc6a20a, Slc39a6, Zfpm2, Ebf3, Fbn2, Fndc3a, Npas3, Nrp1, Avp, Sik1, Col6a3, Cacna2d1, Prss35, Nova1, Mmp14, Fndc3b, Pygo1, Zfp853, Reln,
Zfp92, Egfr, B630019K06Rik, Fbn1, Ghsr, Cnot6l, Nid1, Atp7b, Calcr, Lama4, Gja1, Hdc, Mpzl2, Gpx3, AW551984, Igf2, Htr2a, Baiap3, Mmp2, Ahi1, Stab1, Amot, Aebp1, Slc47a1, Emilin1,
Dchs1, Gm17205, Dcdc2a, Scara3, Fezf1, Glra3, Pak3, Lepr, Tril, Adra2a, Bcam, Zkscan16, Wnt5a, Esyt3, Arhgap36, Kcna3, Efemp1, Ptprk, Tex16, Hacd4, Nr5a2, Adamts9, N4bp2, Nr4a3, Slc26a7,
Nfib, Gpr165, Gpc3, Nrp2, Cpxm1, Ces1d, Fos, Vwa5b1, Trhde, Parm1, Mdga1, Ccdc85a, Ppp4r3a, Nid2, Pgr15l, Tnxb, Fmod, Serpind1, Tmed8, Tent5a, St8sia2, C2cd4c, Col4a5, Chrm5, Rasgrf2,
Foxa1, Flnc, Mrgprf, Atp8a1, Pcdhgb5, Lhx5, Dzip1, Nr5a1, Pcsk1, Grb10, Fbxo10, Lbp, BC067074, Bmp7, Epm2aip1, Slit2, Ogn, Stom, Kdr, Itga11, Hpcal1, Ptpn13, Nynrin, Alg2, Tbx3,
Insyn2a, Hook3, Plagl1, Fndc3c1, Megf6, Ltbp1, Dera, Adcyap1, Slc13a4, Tead1, Bmp3, Anpep, Tmem255a, Adgrv1, Pwwp3b, Ece1, Tspan18, Klhl1, Igsf10, Cadps2, Sesn3, Gm17131, Pcdh19, Nxph4, Trh
